# F2RL1 knockdown 96h HEPG2

Organism: Homo sapiens
Source: Enrichr library L1000 Kinase and GPCR Perturbations
Set type: genes differentially expressed after knockdown, knockout, mutation or overexpression of the named gene
Resource: https://clue.io/

Up-regulated or higher (300):
ERCC8 LMTK2 ZNF557 CYP2A7P1 HELZ MAN1A2 MC2R GNA14 ZNF551 BTBD8 TLE1 INO80B INTS7 UFL1 CADPS OR6A2 GOLGA8B H3C11 ALDH7A1 GUCY2D CCPG1 STK11 IL1RAPL2 NCAPH FAM234B
QKI LRRC8E DCTN6 P2RY4 HES2 SUV39H2 EGFR ADIPOR2 FOCAD HUWE1 NUP214 RPL19 BAZ1B CEP350 DNAJC28 ASTN2 STRADA SMIM8 SIX2 FUT7 SHANK2 CDH9 RPS24 KEAP1 RNF122
TBCC CHRND LINC03124 MINAR1 MGAT4C VAV3 LYL1 RTF1 DDB2 ZNF571 ITPK1 VCPKMT KRIT1 NPRL3 DNAJB14 ZCCHC14 ADISSP CHD2 IL3 C1orf115 WDR6 B4GALNT1 TSEN2 RPL38 TCF12
HEXIM1 CCNL1 EFNA2 OCLN KIAA0509 DHX30 RREB1 FTO RPS2P45 RFX2 MFAP2 ELOA CCDC121 ZNF205-AS1 KCNA4 PGRMC1 ACRV1 POM121L9P TIAM2 LINC00588 NFATC4 VPS39 SPIN2A ELAVL1 TBC1D22B
KIF17 FBXW11 UNG CSPG5 TOP3A IKBKB NCLN EHMT2 ACBD4 CNTRL RRH CYC1 TRMT9B MLF1 FGF18 PPARA GPR12 SLC1A3 DNASE2B LDAH ANP32CP SIRT4 CLSPN GLRA3 IQCK
MROH7 ZNF460 SERPINA10 SLC11A2 RBP4 EFNB1 SECISBP2L CNGB1 ADAM3A GNAI1 PREP YTHDC2 SLC20A2 CEBPG RPE65 CA5A BBS10 VENTXP1 DHX16 NFIL3 CLPX CLMN FDXR GRM5 FBXO22
MATK PLD1 KDM4D KIF24 TMEM177 TLE2 CYP27A1 ZSCAN5A SYCE1L MCF2L-AS1 EDA SOX18 COX7A2 MAP2K5 WDR33 GJA5 TMEM123 HECTD4 LOC100130354 ADRA1A DGLUCY OR7C1 ZFP64 C2CD5 KNL1
MSH6 C3orf36 EED LOC57399 RBFA RAVER2 CYP4A11 TFR2 MMP15 FAM182B DLK2 SLC6A5 DDB1 FURIN MYCNOS GCNT4 PHEX TREH PPP2R3B CAAP1 TRIM2 PRIM1 SNX13 EMSY ZNF442
SYPL1 DCLRE1B DOC2B SCARB1 SLC4A5 POU3F2 SMARCC1 GIPC2 APOC4 ADAMTS8 SSR1 TRIP11 ANKRD36BP2 ACSM5 CENPS CCDC15 E2F8 RORB SLC67A2 OR1E1 BMP15 PRKCE CNOT4 NCAPH2 RAG2
GABRA6 RIDA CREG1 ZNF493 UGT2B28 NEK1 SUPT20H DMD TRMT11 ACTL7B ST8SIA5 CMKLR2 CYP11B2 PREX2 RPS6KB1 MLNR FMO6P GALR2 STARD7 PDE4B CPN2 AKIRIN2-AS1 EOLA2 FYN AQP4
MYO7B C19orf73 TRIM26 ZBTB3 A4GNT MAGEB4 URB1 ADAM29 KCNE2 H4C6 ZNF214 ZBTB33 UBE4B LOC389906 CCDC30 MTM1 GABRR1 MST1L ZNF484 PRIM2 ACSL4 MCAT TEX41 SPINT3 MTFR1
PRPS1L1 SSTR4 PCDHB17P SIAH1 MAPK8 SUPT4H1 IGH RHBDL1 OR7A10 FPGT PSMD12 RPL27A RBMY2FP NUDT7 ADCY9 EIF5B GAL3ST4 TPR ABCA4 RANBP10 TSBP1 ATXN1 BECN1 RBM26 TP53AIP1

Down-regulated or lower (300):
MORC1, PIDD1, FUT5, CALM1, OTUD7B, RIMS3, PLIN2, HEYL, CNGB3, KAT6A, NMRK2, ASMTL-AS1, DENND1A, FAM66D, RIMS2, TRMT61A, PDE3A, EEF1AKMT2, DRG2, FGF3, HGH1, ATP8B1, RPL23AP53, ESPN, ZNF202,
MPP3, CDX4, GLP1R, SSH1, TUBAL3, ST7L, NAT8B, UBE2E1, EEF1A1, PYGO1, BTN2A3P, SYT13, NRF1, GNRH2, ATP6V0C, COG5, RPL41, SNTB2, GTF2H1, LARP4B, AMBN, SLC25A6, ITGAE, MAGEA8, CDK5,
EPHA5, RPS18, DCAKD, LINC01565, DISC1, RPL23A, TRMT2B, MYO1E, NSD3, ROS1, ZNF536, IDS, CHRNE, RTEL1, CAPN11, PBRM1, CPLX2, MAP6D1, S100A11, KCNJ6, GJA9, PHLDA2, PTPRT, TCL1B, TH,
LRRC19, ARR3, PCDHGA1, CCSER2, ANKLE2, ZNF276, PCBP3, CINP, RPSA, KIAA1549L, ANXA13, MGAT3, GPATCH4, RPL7A, CMKLR1, RPL30, MEAK7, SSX5, PSMD9, PCGF2, ST20, NCR1, MLL4, ST3GAL2, LOC284244,
XYLB, DRAP1, SMPD3, MTHFR, CACNA2D1, TOR1A, INSRR, CHRNA1, MTMR8, SLC6A15, HRAS, ZNF562, CDH8, RRM1, KRTAP5-8, TOMM70, PRDM16, TMEM238L, STEAP1, KCTD20, AKR1C2, SLC18A1, THSD4, CHGB, S1PR1,
PIGC, SBSPON, SLC22A2, CCRL2, OSBPL10, NRDC, BFSP2, SACM1L, KLK5, NPY2R, OXCT2, WNT1, RPS23, ENTPD2, LPCAT3, RPL35A, ZMAT4, TASL, CFAP74, RPS6KC1, PSMB2, KCNIP2, RLF, SLC8B1, VCL,
TPH1, FASLG, KCNC4, ZNF235, RPS29, OMD, CCDC51, LYPLA2, SPAG7, SEZ6L, ABCF2, HYOU1, RASA3, DDR1, AKAP3, IRF1, PLIN3, SCNN1G, RPS10, OPRK1, PDE11A, HOXC5, TUSC2, CIITA, ST8SIA2,
PSMD1, PPIL2, CD8B, RPS13, LMBR1L, DOC2A, GRIA4, GFPT2, KRT33B, FZR1, DNAJB12, MILR1, MED31, FOLH1, GMEB1, PAX5, REPS2, SIGLEC6, GMFB, CT55, MSRB1, MATN4, GAB1, FOXL1, LIMK1,
AKIRIN1, ADARB2, BLVRA, HOXD9, LDOC1, DDX4, ERN2, OGFOD2, CYP3A4, WDR4, GRIN2A, SSTR1, KRT23, WFDC8, RPS21, NPPC, PTPN1, KIFAP3, MLLT10, ST14, PCDHB13, CST8, FETUB, IGF2-AS, GRIK5,
ELP4, IL1RAP, TUBA8, TRIM48, MUS81, TPT1, GLT8D2, AKAP6, HRH2, TNNI3K, CMA1, OR7C2, IVL, RPL21, RPLP0, PRDM14, GZMM, BRS3, BTF3, INSL6, PPP4R2, TLX2, SLC22A11, ARHGAP45, FBXL8,
UCP3, SHH, GFOD2, MVK, LAP3, DDR1-DT, ELOVL4, CCDC40, CLIC3, RPL9, MVP, RPL32, PTPRS, SLC49A3, GNB1L, MAPKAPK3, IQSEC2, DBT, OR1A2, MMS19, KBTBD4, TUBBP5, EMX1, PPARD, MRPL18,
HUNK, MAP3K10, LYVE1, SLIT2, TRIM44, UBL3, SEMA7A, OGA, FHL5, CLTB, IGHG1, CEACAM3, NCR2, LINC00312, BORCS8, CA5B, ZNF35, TUB, KEL, HTR6, ANXA2P3, POFUT2, ALOXE3, AKR1C1, RPS6
